Organism: Homo sapiens
Source: Enrichr library LINCS L1000 Chem Pert
Set type: genes differentially expressed after treatment with a drug or compound
Resource: https://clue.io/

Up-regulated or higher (13):
WASHC3, KNOP1, C2orf68, TLR4, DNPH1, ATP2B3, TBC1D1, C2orf72, NOX4, CXCR3, CALU, NR0B2, RITA1

Down-regulated or lower (10):
- ABI2 (abl interactor 2)
- ARID4B (AT-rich interaction domain 4B)
- CDC42BPA (CDC42 binding protein kinase alpha)
- CRB1 (crumbs cell polarity complex component 1)
- DOCK9 (dedicator of cytokinesis 9)
- ELK1 (ETS transcription factor ELK1)
- ITGA2B (integrin subunit alpha 2b)
- MOG (myelin oligodendrocyte glycoprotein)
- P2RY13 (purinergic receptor P2Y13)
- ZNF787 (zinc finger protein 787)

Set: CPC001 VCAP 6H-gangleoidin acetate-10.0
